# MCF7 PF-3845 100NM 24H

Organism: Homo sapiens
Source: Enrichr library Sciplex Drug Perturbation Signatures 2025
Set type: genes differentially expressed after treatment with a drug or compound
Resource: https://jaspar.elixir.no/

Up-regulated or higher (500):
GATA3, MAN2A1, ATRN, TOP2A, NCAPG, GLI3, SPTAN1, MACROH2A1, ERBB4, TOP2B, CCNY, SLC6A14, RPS3, INTS6, RSL1D1, TRIO, RPL4, RB1, PDE7A, KLHDC10, PPP1CC, RGS17, ATXN7L3B, TMSB10, RPL37A,
LRBA, AK1, CDC42BPB, WWP1, TENM3, MYL12B, SGCG, RPS6, RNASE1, LARP4B, TP53, SF3B1, HSP90B1, XRN1, MAPKAP1, GREB1, TPT1, SMG7, EXOC6, CADM1, RPS14, BCL9L, ERBB3, MED13, PCNA,
PUM2, TMEM150C, DTNA, DYNLL2, EEF1A1, SLC24A1, OTUD7B, RIC1, RNASE3, CD63, LAMC1, RPS8, CD99L2, BAG1, LRP12, LYRM2, PSMA7, NUBPL, BARD1, TFF1, DOCK1, HDGF, SLC39A11, NFIB, CSAD,
LRP8, EIF2AK1, PRR11, GALNT15, UGGT2, PTPN2, SERPINA3, GAPDH, RPS7, FEM1B, CTNND2, RPSA, MPHOSPH8, TECPR2, RGS6, RPL30, GEN1, PAPOLA, SRRM2, TCF20, RALGDS, ANK3, GNGT1, AFAP1, CSRP1,
PFDN5, SPIDR, PPP3CB, TXNIP, AAK1, BRMS1L, MAST4, OGA, GOLGB1, TTC17, AGAP1, SOX4, SECISBP2L, ZXDC, SMC3, WWC2, SULF2, MACC1, HNRNPK, YME1L1, FAM13B, PANK3, RBFOX2, RAB6A, SND1,
PBX1, IRF2BPL, TSC22D1, GMDS, CALM2, LRP1B, ORC3, RBM8A, PUM1, PSME4, ATXN7, PNKD, SLC39A6, PPP1R9A, PTPN1, KIF21A, RABGAP1, RAB22A, CLDN4, RPS23, KLHL22, CCDC125, LRGUK, SMIM14, CUX1,
RPL11, HIF1AN, IMMP2L, BMPR2, SACS, PDIA3, ADGRL1, TAOK1, SFXN1, PARD6B, PSMB5, BDP1, CHCHD3, MAP2K2, ZKSCAN1, SENP6, PKN2, PABPC1, SPG11, ZFC3H1, AGPAT3, NSMCE1, IRS1, TUBB, NXNL2,
BCAS1, ABTB3, CD24, FREM2, ITGB4, CANT1, MAP3K2, RPL6, ICA1, RBM14-RBM4, KANSL1L, ANP32B, VPS72, RDX, ARHGDIA, MRPL13, METTL8, CES2, FUS, INPP4B, HEATR6, DLGAP5, PCM1, NCKAP1, TMBIM6,
RAD23B, SSR4, ORAI2, SF3B2, GNA14, AREG, PRC1, WASF2, NDUFAF6, PNN, ALDH7A1, ATP9A, CDK6, TTC1, ZNF791, EDA, SLC38A1, TPR, POTEF, PRDM6, RPS27, ENPP1, ANKS1B, ZBTB7A, ARFGEF1,
TAGLN2, MKI67, HNRNPA2B1, HELLS, CXXC5, CACNA1H, IPO8, ALG8, DLG1, TTC3, CLTC, CPNE3, ABHD2, STX8, DPH6, HSPB1, RPL32, SUCO, MYSM1, HELZ, EYA2, DCBLD2, RALGAPA1, FOXO1, RPL13A,
CASK, BPTF, HMGB1, FAM117B, RHPN2, TPI1, AMFR, SUMF1, SERPINA2, SSR2, SLC33A1, PALLD, TMEM64, LAMP2, CDK19, SREK1, KRT18, TMTC2, HSP90AA1, POLR1D, LAD1, NUCKS1, SEPTIN7, NCAM2, NCAPD2,
ADIPOR2, CKAP4, JMJD1C, PRR14L, SYNE2, PRLR, LRCH1, OSBPL8, THUMPD1, COP1, ENO1, FKBP3, RPS4X, DSC3, RANBP17, ZNF217, RAB31, KANTR, RPL19, ARL15, CLIC1, KIAA1217, PTPRK, BMP7, KPNB1,
KRT19, TRIR, SLC7A1, MAD1L1, COX7C, CELSR1, DNAJC11, UBE2I, ATP5F1E, PSMA2, CMSS1, SRRM1, COX4I1, CALU, RBMX, EML4, ASXL2, MDGA2, BTBD9, CLSTN2, NUP160, NIBAN2, SDK1, ADRM1, KALRN,
CTCF, ATP5MC2, SLC4A7, SET, ATP5MG, MCM4, RPS2, RPL7A, BCL2L1, RHBDD1, PCYOX1, B3GALNT1, GPHN, SEMA3C, SLC35D1, SYNGAP1, HLCS, TCAIM, XBP1, CCDC186, PTBP1, NOTCH3, RPS20, EEF1A2, XRCC5,
ABLIM1, HECTD1, RPL31, NIPSNAP1, FNDC3A, FNBP4, KHDRBS1, AP2M1, SAMD1, CNNM4, PPP4R2, REV3L, SLC7A2, MAP3K20, DCAF7, COG5, SEPTIN9, DSG2, POMT2, FLNB, SNX14, YY1AP1, SMG1, CELSR2, KLF12,
ATP2A3, LGALS12, SYT12, DHX36, RAB3D, SMC5, KRT81, TFF3, KIF16B, CLNS1A, ABCC1, ST8SIA4, EEF2, FNDC3B, EEF1D, EXTL3, MYO9A, SMAD2, PRKCI, SERBP1, PPIB, DSCAM, DDX5, TRAF3, NALF1,
MEGF9, JAK1, WIPI2, PERP, PDZRN3, MYCBP2, CEP350, EPHA4, MED13L, KDELR2, CDKAL1, ATXN1, UBL3, SF3A1, CCND1, DDTL, CTDSPL2, TM9SF4, SMYD3, HNRNPAB, LRRFIP1, RPLP0, RASSF8, SLC16A6, PMPCA,
TTI1, RPL8, NINL, PFN1, CSDE1, FUT8, ADARB1, LRRC58, GNPNAT1, TBC1D5, ADGRV1, B3GALNT2, S100A11, EXOC5, NRAS, HP1BP3, EIF1, ADNP, SLC27A2, FGFR2, PPP1R15B, RPL38, ZNF254, KAT6B, PA2G4,
SUCLG1, SCFD1, ATAD2B, HSPBP1, BTBD7, ZMYND8, RPS21, TBL1X, HIP1, NIPBL, SACK1B, SETX, GRIK5, ARID2, RAB11FIP1, TANC2, PTMS, TXNRD1, MIPEP, PTBP3, NR2F2, TAX1BP1, NAV2, MAP3K1, FANCD2,
VEZF1, SNED1, MTMR3, BRI3BP, CRADD, MCRS1, RSRC1, CDV3, MAPK14, FANCC, RPL7L1, FBXO11, ZFP36L2, SPTBN1, ANKRD11, OXR1, EIF3A, GLRA3, MXD4, COL4A5, DSPP, NRIP1, TIAM1, RPS5, CHD4

Down-regulated or lower (499):
ABCC5, ACACA, ACBD6, ACTN4, ADAM10, ADAMTS19, ADAR, ADCY1, ADCY9, ADPGK, AFF4, AGO3, AGTPBP1, AK3, AKAP8L, AKT1, AMMECR1, ANKRD17, ANKRD27, APBB2, APPBP2, ARHGAP35, ARHGEF10L, ARHGEF28, ARID1B,
ARIH1, ARMH3, ARSG, ASAP2, ASH1L, ATIC, ATP11C, ATP6V1A, ATP8B1, ATRNL1, AUP1, AVL9, B4GALT1, BASP1, BCAS2, BCAS3, BCAS4, BCL7A, BID, BIRC6, BRAF, BRCA2, BRD4, BRWD1, CACNG4,
CALM1, CAMK2G, CANX, CAPZA1, CAPZB, CASZ1, CBFA2T2, CBL, CBX4, CC2D1A, CCDC47, CCDC92, CCNF, CCNI, CCT2, CD81, CD9, CDH15, CDK13, CELF1, CEMIP2, CENPN, CENPP, CERS2, CHD9,
CLASP1, CMIP, COPG1, COPS3, CPLANE1, CRIM1, CRK, CST3, CSTPP1, CTNNA1, CTPS2, CTSD, DBF4, DCAF5, DCAKD, DCDC2, DDB2, DDHD1, DDX17, DDX42, DDX46, DENND4C, DENND5A, DERL1, DHFR,
DIP2A, DLC1, DNASE2, DOP1B, DST, DSTN, DTD1, DTNB, DYM, DYNC1H1, E2F6, EAPP, EDF1, EHBP1, EHMT1, EIF2AK2, EIF3G, EIF3I, ELAPOR1, ELOF1, ELOVL1, ELP2, EMSY, ENAH, ENSA,
EPRS1, ERBIN, ERCC3, ERCC4, ERMP1, ESYT1, ETF1, ETFA, EXOC4, EXOC6B, FAM222B, FANCA, FARP2, FBXO34, FBXW11, FHIP1A, FHIP2A, FLOT1, FOXK1, FOXN2, FOXO3, FRMD5, FRS2, FTO, FUBP3,
FYCO1, GABPB1, GAN, GATAD2A, GFPT1, GIGYF2, GLG1, GLYR1, GNAQ, GNS, GRB2, GREB1L, GRHL2, GSE1, GSK3B, GSTCD, GTF2F1, H2AC6, H4C3, HDAC2, HECW2, HIBADH, HIF1A, HIPK1, HM13,
HMG20A, HNRNPA3, HNRNPC, IDE, IDH2, IFI6, IGBP1, IGF1R, IGFBP5, INO80, INSIG1, ISG15, ITGB1, ITM2C, ITPKC, ITSN2, JUP, KAT6A, KCNJ3, KDM3B, KDM5B, KIF23, KLHL20, KMT2C, KMT2E,
KPNA2, KRT8, LCLAT1, LCMT1, LDLR, LITAF, LMBR1, LMF1, LMX1B, LPP, LRP10, LRR1, LRRFIP2, LURAP1L, LY6E, MACF1, MAGED2, MAL2, MAP3K14, MAP3K5, MAP4K3, MAPK8IP3, MASTL, MBTD1, MCCC1,
MCM6, MCU, MECP2, MED27, MGAT5, MICAL3, MIDEAS, MKLN1, MLLT10, MLLT3, MLXIP, MREG, MRTFA, MTHFD1, MVD, MYH9, MYO1B, MYO1E, MYO5C, MYO6, MYOF, N4BP2L2, NAALADL2, NBAS, NBEAL1,
NCKAP5, NCOA3, NCOR1, NCOR2, NDE1, NECAB1, NEDD4, NEDD8, NFAT5, NHSL1, NMD3, NOL4L, NR6A1, NRCAM, NRF1, NRG3, NSMCE2, NT5C2, NUDC, NUFIP2, NUMA1, NUP205, NUP43, OGDH, ORC4,
P4HB, PACS1, PAFAH1B1, PAK4, PALB2, PAPSS2, PARP14, PARP6, PBRM1, PBX3, PCDHB16, PDSS2, PDXK, PFKFB3, PHF14, PHYKPL, PI4KA, PICALM, PIGL, PIK3C2B, PIK3R1, PIP4K2A, PIP5K1A, PITPNC1, PKM,
PKP4, PLCB4, PLD3, PMEPA1, PPDPF, PPFIA1, PPM1D, PPM1H, PPP1CA, PPP1R21, PPP2R5E, PPP4R3A, PRELID1, PREX1, PRIM2, PRKCE, PRKDC, PRRC2B, PRXL2A, PSMB1, PSPC1, PTGES2, PTPRG, PTPRS, PTRH2,
RAB10, RAB40C, RABEP1, RABEPK, RAP1B, RBM26, RBM4B, RBMS1, RCOR1, RERE, RFX7, RHEB, RIGI, RIMKLB, RIN2, RMND1, RNASE12, RNF114, RNF115, RNF13, RNF213, RNF216, RPL35, RPRD2, RPS17,
RPS18, RPS19, RPS24, RPS29, RPS6KB1, RPS9, RREB1, SAE1, SAMD12, SAP30BP, SBNO1, SCAMP2, SCAPER, SCLT1, SCUBE2, SDCCAG8, SDHC, SETD5, SF3B3, SGMS1, SIPA1L1, SIPA1L3, SIVA1, SKA2, SLC12A2,
SLC25A1, SLC25A25, SLC35F5, SLC38A10, SLC52A2, SLC6A4, SLCO3A1, SMAD3, SMC4, SMIM44, SMURF2, SNRNP70, SNX1, SNX24, SOS1, SPIRE1, SPNS1, SPOP, SPPL2A, SPTLC2, SQLE, SRMS, SS18L1, SSR3, ST8SIA6,
STARD13, STAT1, STAU1, STC2, STK24, STOX2, STRN3, STX17, SUCLG2, SUGP2, SYNGR2, TACSTD2, TAOK3, TAPBP, TBL1XR1, TCF7L1, TCF7L2, TET3, TFAP2C, TGFB1, THEM6, THOC7, THRB, THSD4, TM2D1,
TMCC1, TMED10, TMEM131L, TMEM59, TNRC18, TNRC6B, TOB1, TOM1L1, TOP1, TOP3A, TPM4, TPX2, TRIM24, TRIM44, TRPC1, TRPM4, TRPM7, TRPS1, TTBK2, TUBA1C, TUBD1, UBA1, UBA6, UBAP2, UBC,
UBE2D2, UBE2D3, UBE2G2, UBE3C, UBE3D, UBE4B, UBN1, UBP1, UGDH, UGGT1, UHRF2, UQCRC1, USP32, USP34, USP48, USP8, UTRN, UVRAG, VAPB, VCP, VMP1, VPS13A, VPS13D, VPS39, VTI1B,
WASHC5, WDR25, WDR41, WWOX, XRN2, YIPF5, YJU2B, YTHDF3, YWHAZ, ZC3HAV1, ZCCHC7, ZDHHC7, ZER1, ZFAND6, ZFP64, ZFR, ZNF367, ZNF438, ZNF652, ZNF804A, ZNF804B, ZNFX1, ZNRF1, ZNRF3
